Organism: Homo sapiens
Source: Harmonizome dataset Carcinogenome Chemical Perturbation Carcinogenicity Signatures
Set type: small molecule perturbation
Association: gene-small molecule perturbation associations by differential expression of gene following small molecule perturbation
Measurement: gene expression by L1000 assay

Increased expression (143):
- VAT1 (vesicle amine transport 1)
- SQOR (sulfide quinone oxidoreductase)
- CEMIP2 (cell migration inducing hyaluronidase 2)
- INPP1 (inositol polyphosphate-1-phosphatase)
- PPARG (peroxisome proliferator activated receptor gamma)
- ZFP36 (ZFP36 zinc finger CCCH-type)
- NUDT9 (nudix hydrolase 9)
- RAP1GAP (RAP1 GTPase activating protein)
- FHL2 (four and a half LIM domains 2)
- HMOX1 (heme oxygenase 1)
- CDPF1 (cysteine rich DPF motif domain containing 1)
- SH3BP5 (SH3 domain binding protein 5)
- HECTD3 (HECT domain E3 ubiquitin protein ligase 3)
- HSD17B11 (hydroxysteroid 17-beta dehydrogenase 11)
- GNAI1 (G protein subunit alpha i1)
- TIPARP (TCDD inducible poly(ADP-ribose) polymerase)
- ALAS1 (5'-aminolevulinate synthase 1)
- CYTH1 (cytohesin 1)
- TXNRD1 (thioredoxin reductase 1)
- VWF (von Willebrand factor)
- POLD4 (DNA polymerase delta 4, accessory subunit)
- SERPINE1 (serpin family E member 1)
- SQSTM1 (sequestosome 1)
- TP53I3 (tumor protein p53 inducible protein 3)
- PDCD6IP (programmed cell death 6 interacting protein)
- ARHGAP12 (Rho GTPase activating protein 12)
- FABP4 (fatty acid binding protein 4)
- ZMIZ1 (zinc finger MIZ-type containing 1)
- GBE1 (1,4-alpha-glucan branching enzyme 1)
- TCN2 (transcobalamin 2)
- FAH (fumarylacetoacetate hydrolase)
- MVP (major vault protein)
- LOC102724023 (glutamine amidotransferase class 1 domain containing 3B)
- TNFRSF21 (TNF receptor superfamily member 21)
- SH3GLB1 (SH3 domain containing GRB2 like, endophilin B1)
- BMP4 (bone morphogenetic protein 4)
- DUSP11 (dual specificity phosphatase 11)
- SPSB1 (splA/ryanodine receptor domain and SOCS box containing 1)
- MICAL1 (microtubule associated monooxygenase, calponin and LIM domain containing 1)
- UGT1A10 (UDP glucuronosyltransferase family 1 member A10)
- MAST2 (microtubule associated serine/threonine kinase 2)
- PNPLA6 (patatin like domain 6, lysophospholipase)
- DOCK1 (dedicator of cytokinesis 1)
- STAP2 (signal transducing adaptor family member 2)
- CDH5 (cadherin 5)
- CCL14 (C-C motif chemokine ligand 14)
- RSU1 (Ras suppressor protein 1)
- KCTD9 (potassium channel tetramerization domain containing 9)
- DHRS7 (dehydrogenase/reductase 7)
- ACVR1 (activin A receptor type 1)
- STAT6 (signal transducer and activator of transcription 6)
- RALB (RAS like proto-oncogene B)
- CIB1 (calcium and integrin binding 1)
- WDR13 (WD repeat domain 13)
- MMRN2 (multimerin 2)
- USH1C (USH1 protein network component harmonin)
- MGLL (monoglyceride lipase)
- WASHC4 (WASH complex subunit 4)
- ACOT9 (acyl-CoA thioesterase 9)
- DUSP6 (dual specificity phosphatase 6)
- TMEM140 (transmembrane protein 140)
- PLIN1 (perilipin 1)
- SLCO2A1 (solute carrier organic anion transporter family member 2A1)
- DNAJB4 (DnaJ heat shock protein family (Hsp40) member B4)
- MCCC1 (methylcrotonyl-CoA carboxylase subunit 1)
- LHFPL2 (LHFPL tetraspan subfamily member 2)
- TIMP2 (TIMP metallopeptidase inhibitor 2)
- CISD1 (CDGSH iron sulfur domain 1)
- RTN4 (reticulon 4)
- ETNK1 (ethanolamine kinase 1)
- CTSL (cathepsin L)
- ATP1B3 (ATPase Na+/K+ transporting subunit beta 3)
- UGDH (UDP-glucose 6-dehydrogenase)
- GAK (cyclin G associated kinase)
- ABCA8 (ATP binding cassette subfamily A member 8)
- FSTL3 (follistatin like 3)
- SDCBP (syndecan binding protein)
- BECN1 (beclin 1)
- BLCAP (BLCAP apoptosis inducing factor)
- EMCN (endomucin)
- ADM (adrenomedullin)
- ANXA4 (annexin A4)
- ARHGEF28 (Rho guanine nucleotide exchange factor 28)
- IQGAP1 (IQ motif containing GTPase activating protein 1)
- BCAR3 (BCAR3 adaptor protein, NSP family member)
- NETO2 (neuropilin and tolloid like 2)
- SEMA3G (semaphorin 3G)
- ABLIM3 (actin binding LIM protein family member 3)
- RAB11A (RAB11A, member RAS oncogene family)
- DYNC1I2 (dynein cytoplasmic 1 intermediate chain 2)
- SH3BGRL3 (SH3 domain binding glutamate rich protein like 3)
- AKR1B1 (aldo-keto reductase family 1 member B)
- SERPINB2 (serpin family B member 2)
- ERG (ETS transcription factor ERG)
- UGT1A8 (UDP glucuronosyltransferase family 1 member A8)
- UBE2L6 (ubiquitin conjugating enzyme E2 L6)
- SLC25A28 (solute carrier family 25 member 28)
- HADHB (hydroxyacyl-CoA dehydrogenase trifunctional multienzyme complex subunit beta)
- SRPX (sushi repeat containing protein X-linked)
- SOAT1 (sterol O-acyltransferase 1)
- SPG21 (SPG21 abhydrolase domain containing, maspardin)
- LPGAT1 (lysophosphatidylglycerol acyltransferase 1)
- FAM174B (family with sequence similarity 174 member B)
- NANOS3 (nanos C2HC-type zinc finger 3)
- DNAJB1 (DnaJ heat shock protein family (Hsp40) member B1)
- EXOC1 (exocyst complex component 1)
- ETFA (electron transfer flavoprotein subunit alpha)
- EHD4 (EH domain containing 4)
- PECAM1 (platelet and endothelial cell adhesion molecule 1)
- SGCB (sarcoglycan beta)
- MAPK13 (mitogen-activated protein kinase 13)
- PRKCD (protein kinase C delta)
- SCNN1B (sodium channel epithelial 1 subunit beta)
- WIPF2 (WAS/WASL interacting protein family member 2)
- DNAJC13 (DnaJ heat shock protein family (Hsp40) member C13)
- VEGFC (vascular endothelial growth factor C)
- RGS5 (regulator of G protein signaling 5)
- RPS6KA2 (ribosomal protein S6 kinase A2)
- LZTR1 (leucine zipper like post translational regulator 1)
- ALDH3A1 (aldehyde dehydrogenase 3 family member A1)
- QSOX1 (quiescin sulfhydryl oxidase 1)
- JCAD (junctional cadherin 5 associated)
- SNCG (synuclein gamma)
- SORBS3 (sorbin and SH3 domain containing 3)
- WIPI1 (WD repeat domain, phosphoinositide interacting 1)
- MMRN1 (multimerin 1)
- TRIP4 (thyroid hormone receptor interactor 4)
- ITGA5 (integrin subunit alpha 5)
- TM2D3 (TM2 domain containing 3)
- STX7 (syntaxin 7)
- TIE1 (tyrosine kinase with immunoglobulin like and EGF like domains 1)
- DRAP1 (DR1 associated protein 1)
- CSRNP2 (cysteine and serine rich nuclear protein 2)
- MAFG (MAF bZIP transcription factor G)
- BAMBI (BMP and activin membrane bound inhibitor)
- LAMA5 (laminin subunit alpha 5)
- ABHD4 (abhydrolase domain containing 4, N-acyl phospholipase B)
- RIPPLY2-CYB5R4 (RIPPLY2-CYB5R4 readthrough)
- GCLM (glutamate-cysteine ligase modifier subunit)
- TM4SF1 (transmembrane 4 L six family member 1)
- EPAS1 (endothelial PAS domain protein 1)
- IER3 (immediate early response 3)
- ASPH (aspartate beta-hydroxylase)

Decreased expression (255):
MCM3, CENPE, KIF4A, LBR, KIF20A, BIRC5, CCNB2, DLGAP5, PUF60, CCNA2, CDC45, NUSAP1, CCNB1, HMGN2, STMN1, NDC80, CDK1, ASF1B, CXADR, CDC20, TRMT5, TMEM97, NCAPG2, FANCC, TPX2,
TOP2A, AURKB, CELSR2, PTTG1, RFC3, EZH2, GDPD5, KIF15, MCM10, DHFR, AUNIP, B4GAT1, VRK1, CHAF1B, CDT1, MAP4K4, GINS2, PIMREG, UBE2C, MCM7, ASPM, ERCC6L, TRIP13, RACGAP1, HMMR,
CDC25C, DTL, BRCA1, NUDT1, MKI67, PSIP1, KIFC1, PECR, SESN1, PPP2R5E, VAV3, SCARA3, CKAP2, NUP155, NUP85, NEK2, CSE1L, KLHL26, S100P, FRAT2, RBMX, SPOUT1, ZNF510, OIP5, GMEB1,
MYBL2, FBXO21, SPAG5, SETD6, FEN1, FZD7, SSX2IP, MCM6, P2RY13, CDCA8, EPB41L2, SPC25, KIF22, FBL, CENPU, PSRC1, PGM1, RFC4, MATK, TTK, GLO1, PRC1, CDCA4, HAT1, SLC37A4,
PLK1, SNRNP40, SKI, LMNB1, UXT, EXO1, H2AX, MIS18A, UFM1, MNS1, DEPDC1, MMP9, MGMT, COG7, MCRS1, SLC5A6, ST8SIA1, RFXAP, CENPA, IFITM1, KIF11, ZNF26, BORA, FANCG, DBF4,
ZNF184, IBSP, KIF18B, PRKCB, HMGB2, CDC23, KDM1A, CDCA3, PRMT7, PGAP2, CKS1B, HMGCR, MSH6, POLA2, HSD17B8, ANP32B, TDP1, RRM1, ELOVL6, NUFIP1, COL11A1, ZMYM1, FBXO5, MCM5, NIPBL,
IFITM3, HMGB1, RPL36A, PIM2, HMGCS1, MLC1, PUS1, CENPM, CD320, ABL1, RPL35, POLR1F, SUZ12, IPO5, RESF1, FRAT1, ABT1, AKR1D1, NEIL3, MMP13, NELL2, SDF2L1, DHPS, TAF4B, HACD3,
ITM2C, C5, ZNRF2, EXOSC8, MKS1, CHL1, GPHN, EPHX2, SET, RRM2, ZBTB25, MAD2L1, NCAPD2, TOMM20, VCPKMT, DEAF1, LGR4, SLC25A13, TGIF2, PAGR1, NUDT15, CCNF, NR2F6, GPAA1, GGCT,
TMEM160, LAX1, GNG7, PTGES3, HJURP, LSM4, SLC44A1, URI1, TK1, OARD1, MAK16, SLC35H1, IL11RA, PSMB7, SNRPA, CYP7A1, GYG2, PSMC3, PACSIN3, CNPY3, WDR70, SEMA4D, ARHGAP19, THG1L, NRF1,
PURA, H2AZ2, ZWINT, DNMT3B, IGFBP2, LDLRAP1, RFC2, FDFT1, EEF2, IARS1, THEM6, LRIG3, PROM1, TMEM258, TMPO, PLK4, SRRM1, GTPBP4, FAM168A, BPHL, GDPD2, RASSF1, BIN2, GTF3C4, KIF23,
PAQR4, NLRP4, BARD1, OGFOD3, GZMA

Gene set: CRCGN015_HEPG2_48H:A08
potassium 1h-indol-3-yl sulfate 34.76 um perturbation at 48 h in HEPG2 (Carcinogenome)
